Organism: Homo sapiens
Source: Harmonizome dataset CMAP Signatures of Differentially Expressed Genes for Small Molecules
Set type: small molecule perturbation
Association: gene-small molecule associations by differential expression of gene following small molecule perturbation
Measurement: gene expression by microarray

Increased expression (99):
- ACRV1 (acrosomal vesicle protein 1)
- ADGB (androglobin)
- AFF2 (ALF transcription elongation factor 2)
- AGAP2 (ArfGAP with GTPase domain, ankyrin repeat and PH domain 2)
- ALDH1A3 (aldehyde dehydrogenase 1 family member A3)
- APOB (apolipoprotein B)
- APOH (apolipoprotein H)
- ARR3 (arrestin 3)
- BEST1 (bestrophin 1)
- CALM3 (calmodulin 3)
- CD6 (CD6 molecule)
- CHPF (chondroitin polymerizing factor)
- CLCA1 (chloride channel accessory 1)
- CLDN7 (claudin 7)
- CNKSR2 (connector enhancer of kinase suppressor of Ras 2)
- COL1A2 (collagen type I alpha 2 chain)
- CTC1 (CST telomere replication complex component 1)
- CTTN (cortactin)
- CYLD (CYLD lysine 63 deubiquitinase)
- CYP7B1 (cytochrome P450 family 7 subfamily B member 1)
- DOP1A (DOP1 leucine zipper like protein A)
- DRD2 (dopamine receptor D2)
- EIF3F (eukaryotic translation initiation factor 3 subunit F)
- ESR1 (estrogen receptor 1)
- EXOSC2 (exosome component 2)
- FUT6 (fucosyltransferase 6)
- GABBR2 (gamma-aminobutyric acid type B receptor subunit 2)
- GABRB2 (gamma-aminobutyric acid type A receptor subunit beta2)
- GPC1 (glypican 1)
- GPC4 (glypican 4)
- GPR75 (G protein-coupled receptor 75)
- GRIK2 (glutamate ionotropic receptor kainate type subunit 2)
- GRM7 (glutamate metabotropic receptor 7)
- HOMER2 (homer scaffold protein 2)
- HOXB2 (homeobox B2)
- IDS (iduronate 2-sulfatase)
- IFNB1 (interferon beta 1)
- IL12B (interleukin 12B)
- KCNV2 (potassium voltage-gated channel modifier subfamily V member 2)
- KDR (kinase insert domain receptor)
- KIF1C (kinesin family member 1C)
- KIF5C (kinesin family member 5C)
- KIR2DS1 (killer cell immunoglobulin like receptor, two Ig domains and short cytoplasmic tail 1)
- KYNU (kynureninase)
- LPAR1 (lysophosphatidic acid receptor 1)
- LY6D (lymphocyte antigen 6 family member D)
- MASP1 (MBL associated serine protease 1)
- MERTK (MER proto-oncogene, tyrosine kinase)
- MGAT3 (beta-1,4-mannosyl-glycoprotein 4-beta-N-acetylglucosaminyltransferase)
- MIR22HG (MIR22 host gene)
- MSX2 (msh homeobox 2)
- MTSS1 (MTSS I-BAR domain containing 1)
- MYCNOS (MYCN opposite strand)
- NCAM1 (neural cell adhesion molecule 1)
- NF2 (NF2, moesin-ezrin-radixin like (MERLIN) tumor suppressor)
- NFIB (nuclear factor I B)
- NMT2 (N-myristoyltransferase 2)
- NOS1 (nitric oxide synthase 1)
- NR0B1 (nuclear receptor subfamily 0 group B member 1)
- PACS1 (phosphofurin acidic cluster sorting protein 1)
- PADI1 (peptidyl arginine deiminase 1)
- PDK2 (pyruvate dehydrogenase kinase 2)
- PDPN (podoplanin)
- PER1 (period circadian regulator 1)
- PIN1P1 (peptidylprolyl cis/trans isomerase, NIMA-interacting 1 pseudogene 1)
- PPP1R14D (protein phosphatase 1 regulatory inhibitor subunit 14D)
- PRR5 (proline rich 5)
- RBM12B (RNA binding motif protein 12B)
- REPS1 (RALBP1 associated Eps domain containing 1)
- RNF19B (ring finger protein 19B)
- RO60 (Ro60, Y RNA binding protein)
- RRAS2 (RAS related 2)
- S100A5 (S100 calcium binding protein A5)
- SAMD4A (sterile alpha motif domain containing 4A)
- SERPINE1 (serpin family E member 1)
- SH3BP1 (SH3 domain binding protein 1)
- SIPA1L3 (signal induced proliferation associated 1 like 3)
- SLC17A7 (solute carrier family 17 member 7)
- SLC48A1 (solute carrier family 48 member 1)
- SLC5A2 (solute carrier family 5 member 2)
- SLURP1 (secreted LY6/PLAUR domain containing 1)
- SNW1 (SNW domain containing 1)
- SPRR1A (small proline rich protein 1A)
- ST14 (ST14 transmembrane serine protease matriptase)
- STS (steroid sulfatase)
- TCF20 (transcription factor 20)
- TCF3 (transcription factor 3)
- TESPA1 (thymocyte expressed, positive selection associated 1)
- TFAP2A (transcription factor AP-2 alpha)
- TFCP2L1 (transcription factor CP2 like 1)
- TMEM132A (transmembrane protein 132A)
- TMEM51 (transmembrane protein 51)
- TMPRSS5 (transmembrane serine protease 5)
- TP53TG1 (TP53 target 1)
- TPMT (thiopurine S-methyltransferase)
- TRPC2 (transient receptor potential cation channel subfamily C member 2 (pseudogene))
- UGT8 (UDP glycosyltransferase 8)
- WWC1 (WW and C2 domain containing 1)
- ZNF76 (zinc finger protein 76)

Decreased expression (97):
ZNF137P, SMG9, GALK1, FKBP5, TSPYL2, IPO8, CDC37, EML4, ARRB1, PSAT1, STK16, KCNS1, GNA13, LOC390998, EDC3, ZMAT5, EXOC5, TRIM25, PSMC3, C8orf44, ZNF665, GATC, FKBP9, INO80D, ERCC4,
ALS2CL, FOXRED2, CEP97, POLR1F, SLC12A2, DEF6, MCRS1, ADAM15, SCYL2, RASAL1, MXD3, EIF2S3, R3HCC1L, HIRA, P2RX4, TMEM120B, MED18, CAPN5, MDM4, ZBTB38, METRN, BSG, MPDU1, ABHD17B, ZNF428,
GPR22, TLR8, GTF2I, PHC1, ARL15, DHX38, ASH1L, CASP2, TGFBRAP1, EYA3, XPNPEP3, SCAI, MRM1, YIPF5, ZNF675, PRR3, CAMKMT, ENO2, ANKFY1, THBS3, COLQ, SNRPN, NEAT1, TIMM50, TEC,
UNC119, TXLNG, PGD, SLC35H1, H2BC15, CBL, ZNF493, PDPR, IREB2, MVD, CWF19L1, CEP295, GK3, PYGB, LSM14B, RHBDF1, PLEKHA2, POM121L2, SYNC, PLA2G15, MAGOH, PSENEN

Gene list: dorzolamide-6142
